Organism: Homo sapiens
Source: Enrichr library LINCS L1000 Chem Pert
Set type: genes differentially expressed after treatment with a drug or compound
Resource: https://clue.io/

Up-regulated or higher (66):
ABI2 ACTL8 ADCY1 ADM ADRA1A AKT3 ANP32E APOE ARHGAP19 ARHGAP22 ARHGEF10 ASB4 ASCL3 C12orf43 CDH3 CHMP1B CLCNKB COMMD8 DCAF6 DNAJB2 DNMT1 DPF2 GUF1 HACL2 HMGA2
IDS IL12A IL16 INHBE ITGA2B ITPK1 JAK3 KCNJ12 MLEC MTF2 MVB12B NOP14-AS1 NPAS1 NPDC1 NPEPL1 NR0B1 NR0B2 NRXN2 NUDT9 PHKA1 PKLR PMAIP1 PPP2R3C PRKCH PTK2B
QTGAL RBKS REEP4 SFRP1 SGCB SLC5A6 SYNRG TJAP1 TNFRSF11B WASHC3 XK ZSCAN5A ZSWIM1 ZWILCH ZWINT ZXDB

Down-regulated or lower (76):
ABCC3, ABCD1, ABCE1, ABI2, ADCY2, AGAP2, AMZ2, ANXA11, ANXA2P1, ANXA2P2, ATP2A3, ATP2B3, BAHD1, BCAT1, BCL7A, BCLAF1, BMAL1, BTC, CALD1, CALML4, CASP10, CASP3, CCDC85C, CDC27, CDH4,
CEACAM1, CEBPE, CLPTM1, CRCT1, CSGALNACT2, DNAAF2, DOCK6, DPM3, EFCAB11, EIF1AX, ELL, EPAS1, ESS2, FAT1, FLAD1, FOXO3, GABRR2, GHRHR, GPRASP3, HFE, HMGCS1, IGHM, ITCH, KHDC4, KIR3DL1,
LPCAT4, MBD1, NTRK2, NUMA1, PLXNC1, POLR1HASP, PPIB, PREPL, RETREG2, REX1BD, RRN3, RSRP1, SATB1, UFM1, ZNF586, ZNF839, ZNF84, ZNHIT1, ZNRF4, ZP2, ZPBP, ZRSR2, ZSCAN12, ZSCAN16, ZYX,
ZZEF1

Gene set: CPC013 NPC 24H-prestw-550-10.0
